# Arid2 (DataSet_11_301)

Organism: Mus musculus
Source: KnockTF
Method: differential expression after knockdown or knockout of a transcription factor or cofactor; direction is not given

Most changed genes, in the source's order (500):
Ddx3y, Kdm5d, Uty, Eif2s3y, Marco, Aldh1a7, Prdm5, Elavl4, Capn11, Col6a1, Crlf1, Thbs2, Lypd6, Vsig8, Esr2, Npw, Ubqlnl, Nova2, Adamts13, Ubqln3, Cxcl11, Elovl2, Bmp8b, Irs1, Tnfrsf19,
Necab1, Hbb-b1, Cdh4, Mei1, Drc5, Pappa, Nobox, Mmp15, Galnt5, Smc1b, Fam13a, P2rx6, Coch, Scn8a, Pdyn, Rimkla, Ankrd66, Gpr135, Apol9b, Tmc1, Tmem229a, Rab15, C2cd4a, Il12b, Ca12,
Bok, Muc2, Adamtsl2, Gm13498, Ankrd48, Zfp36l3, Mettl21c, Cryab, Tnni1, Adam2, Kif21a, Klhl31, Rbfox3, Hmcn1, Golga7b, Tm4sf5, Rsph4a, Gja5, Gzmk, Sybu, Gata3os, Vsig4, Tmem125, Kcnq2, Trim38,
Vash2, St8sia2, Gnai1, Tex26, Ptprf, H2-M2, Hba-a2, Hba-a1, Cd207, Cadm3, Maneal, Slc6a20b, Pate2, 5031426D15Rik, Ncan, Rbpjl, Col4a6, Serpinb9b, Myo16, Mkx, Col12a1, Eml1, Atp12a, Klk7, Gm11837,
Muc5ac, Klra15, Hpx, Paqr6, AU022793, Cers3, Slc5a10, Zfp345, Klra22, Fras1, Megf6, Cd209g, Nxf7, Kcnj16, Zfp185, Klk9, Gm6567, Mir133a-2, Gabrd, Tceal3, Perp, Ptgds, Zfp105, Fam78b, Tfpi,
Tcap, Rs1, Crh, Plek2, Abhd3, Col25a1, Grin1, Erc2, 1700020A23Rik, Liat1, Mir1249, Sulf1, Prss51, Calm4, Lrrc52, Vpreb1b, Oxct2b, Spmip2, Cyp2d26, Smyd1, Rgma, Mirlet7i, Prph2, Gm5779, Hpse2,
Dmgdh, A1cf, Adamts4, Heyl, Csf3, Zkscan16, Trnp1, Shisa6, Nudt10, Iqch, Or5m9, Slc39a12, Abca8a, Gdap1, Bex1, Ppp2r2b, Mapk8ip2, Trabd2b, Clec4n, Ehhadh, Synm, Dazl, Ddit4l, Kif7, A930016O22Rik,
Ephx2, 2810429I04Rik, Abtb3, Gdnf, Havcr1, Sat2, Slc5a5, Lingo3, Islr, Tmem98, Cd276, Plb1, Arnt2, Cd200, Dema1, Asphd1, Tchh, Il17rc, Prr15, Fut10, Lix1, B230119M05Rik, Cobl, 2010308F09Rik, Mir1928,
Kcnip1, Ntng1, Klhl14, Ndst3, Raet1d, Spmip6, Ccna1, Hcn1, Klk10, Itga7, Or6k2, Opn1sw, Ahsg, Raet1a, Hoxb1, Fmo2, Prdm13, Sema5a, Hbb-b2, Raet1b, Nudt11, Epha10, 4930407I10Rik, Sgcg, Spaca7b,
Fut2, Slc1a7, Gpr39, Cdc50b, Myrfl, Mog, Nox3, Col11a1, Pcsk5, Kpna7, Drc2, Klrc3, Gipr, Etnk2, Slc13a5, Dzip1l, Ptprz1, Gpr158, Mir328, Gm3716, Slfnl1, Myo5c, Ptprr, Asb16, Ugt8a,
Lhfpl4, Lamb2, Sfrp1, Cpa6, 3300002I08Rik, Gpx7, Clmn, Slc24a2, Syngr3, Gm16523, Qrich2, Ptn, Fat2, Aif1l, Alas2, Cyp4f39, Tspan12, Ptprb, Oprd1, Fam217a, Slc38a11, Dok6, Kirrel1, Espnl, Gpc3,
Veph1, Ppm1n, Fam124a, 1700020N18Rik, Slc27a5, Gstm2, Kif1a, Fstl1, Slc4a1, Klri1, Cth, 1700001O22Rik, Cda, Tceal5, Serpinf1, Igfn1, Sorcs1, Prrt4, Ppp2r2c, Sv2b, Mirg, Gm13288, Ppp1r14d, Plin1, Efhb,
Klhl32, Ttll8, Pard3, Amelx, Bpifb9a, LOC666331, Siah3, 4930529C04Rik, Scn1a, Pik3c2g, Myoz1, Clip4, Sema3a, Syce1, Slc17a3, Abra, Rnu12, Tmem59l, Foxf1, Ldb2, Prss40, Gm6194, Hspb2, Spata31g1, Klf15,
Glod5, Hs3st2, Pi15, Cldn9, Serpinb12, Col9a1, Cntnap5c, S100a3, Ttc9, Fabp7, Mir486, Pcdhb2, Fbln5, Gm10790, Hoxc9, Cxcl17, Plch1, Mir30c-1, Gtf2a1l, Adcy1, Alk, Col8a1, Col6a3, Mir26a-2, Wdr27,
Gnat3, Gm10406, Mir3094, Ebf3, Krt4, Cacng7, Adamtsl1, Cdh10, Btnl6, E330013P04Rik, Ptprq, L3mbtl4, Pgbd5, Kcnh5, Slc28a1, Fermt1, Gm1720, Gpr173, 4933432I09Rik, Tmem47, 1810019D21Rik, 1700017J07Rik, Kank4, Bnc2, 1700125G22Rik,
A330032B11Rik, C130021I20Rik, Il17re, Ttll7, Trim10, Npdc1, Serpine1, Zfp354a, Scel, Cyp2d22, Tmem215, Tnfsf15, Wtip, Exph5, Cnn3, Plxnb1, Frmpd1, Pcdha12, Fam131b, Slc23a3, Bmper, Ston1, Oscar, Sv2a, Fuom,
Srsf12, Ppbp, Ddah1, Atp4b, Nid1, Ntrk3, Gdap1l1, Gprasp2, Lin28b, Lox, Cldn4, Adamts7, Ocln, Cntn2, 4930428G15Rik, L3mbtl1, Raet1e, Gjd3, 4930428O21Rik, 4933405D12Rik, Postn, Pcsk9, Gm128, Slc13a3, Dpep3,
Slc10a1, Nox4, Rhbdl2, Pcdha2, Vgf, Lgals7, Rhbg, Gckr, Nmbr, Slc2a13, Rgs11, Arhgap40, Cftr, 1700125H03Rik, Il10, Mmp2, Ddc, Eqtn, Cped1, Kif27, Rtn2, Myo5b, Ntn1, Nrap, Tnxb,
Pcdha11, Dlk1, Cd226, Fhl2, Nrtn, Kbtbd12, B4galnt4, Neurl1a, Chga, Camk2a, Lrp3, Pdpn, Mia2, Ces1g, Or10v5, Glipr1l1, Nkd2, Dclk3, Snord118, Lrriq4, Gipc2, Gpr3, Spag16, Lmod2, Art1,
Aldh8a1, 2010106C02Rik, Or4d6, Nlrp9b, Scg5, 4930558K02Rik, Slc44a3, Dlgap3, Pcdh9, Elovl4, Fam135b, Snord11, Neurod2, Moxd1, Myh4, Lim2, Mir3075, Meis2, Timd2, Higd1b, Mrap, Prss41, Egflam, Gpr75, H2-T3
